Artifacts Produced Mispriming Reverse GSE85163 1
Homo sapiens, Enrichr library RNAseq Automatic GEO Signatures Human

Study: GSE85163
Set type: genes differentially expressed between conditions of a GEO RNA-seq study

Up-regulated or higher (250):
AC013461.1, AC109829.2, AC110615.1, ADCY8, ADGRG1, AKR1C1, AKR1C2, AMFR, ANGPTL2, APOBEC3B, AQP2, AQP5, ATF6, ATL1, ATP6V1F, AURKA, AURKB, AVL9, AXL, BAALC, BEX4, BIRC5, BLM, BMAL2, BUB1,
C12orf75, C1orf53, C3AR1, CACNA1E, CAMK2A, CAMKK1, CAPG, CCDC34, CCN3, CCNA1, CCNB1, CCNB2, CCR1, CDC20, CDCA8, CDKN3, CENPA, CEP55, CERS2, CFDP1, CIART, CITED1, CKAP2, CKAP2L, CKS1B,
CLEC2D, CLMN, COPZ1, CPQ, CRYM, CSF1R, CTD-2207O23.3, CTD-2545G14.7, CTSK, CTSV, CYCS, CYP2J2, DEPDC1B, DIAPH3, DIRAS3, DIRC3, DOC2A, DTX3, EEPD1, EFR3B, ENDOD1, ENOX1, ENPP1, ERLIN1, ERO1B,
FAM117A, FAM171B, FAM81A, FAR2, FOXM1, FPR1, FUT8, G3BP2, GABRG3, GABRQ, GAS1, GCNT3, GGH, GJB2, GLIPR1, GLO1, GLUL, GNB2, GNB5, GNPAT, GNS, GOLGA8EP, GPR156, GPRC5A, GUCY1A1,
HASPIN, HERC5, HEXB, HJURP, HLA-DMB, HLA-DPA1, HLA-DRA, HMGB2, HMMR, HSD11B1, HSP90B1, IFITM10, IGFN1, IL13RA1, JAZF1, JPH1, KCNS3, KHDRBS3, KIF14, KIF18B, KIF23, KIF2C, KIF4A, KIFC1, KLF15,
KNSTRN, KPNA2, KRT15, LACC1, LAYN, LCP1, LGI2, LONRF1, LOXL2, LPCAT2, LPCAT4, LYSMD1, MAFB, MAP1B, MBNL3, MCF2L, MCTP1, MELK, MKI67, MLPH, MND1, MT1F, MT1G, MYH15, NCAPH,
NDC80, NEIL3, NEK2, NET1, NIPAL2, NRGN, NRSN1, NT5E, NUF2, OPN3, ORM1, OSBPL10, PADI3, PAK1, PERP, PHEX, PHF19, PIP4K2A, PLD1, PLK1, PLPP2, PLXDC1, POP4, PPT1, PRC1,
PRPS2, PSD4, PSMC2, PTGFR, PTPRA, PTPRN, PTTG1, RHNO1, RNASEH2B, RND2, RNF175, RNF2, RP11-216L13.17, RP11-298I3.5, RP11-326A19.5, RP11-694I15.7, RP11-697E2.6, RP11-98J23.1, RP5-994D16.12, RPL3P4, RPL7P18, RPN2, RRM2, RUBCNL, RUMY2,
RUMY3, SACK1D, SATL1, SAV1, SCARA3, SEMA4A, SEMA5A, SERPINB3, SGCG, SGO1, SH3BP5, SIGLEC15, SKA1, SLC25A5, SLC4A8, SOX21, SPAG5, SPOCD1, STAR, STMN1, STRIP2, SUDS3, SUPT4H1, SYT1, TBC1D5,
TCEAL7, TEX19, THNSL1, TIGIT, TMEFF2, TMEM120A, TMEM71, TMSB15A, TMX4, TOR1AIP1, TPM4, TPPP3, TPX2, TRIM16L, TTK, TWIST1, UBE2C, UBE2S, UBE2SP2, UBE2T, UGT8, VAT1L, VCAN, VSNL1, ZNF365

Down-regulated or lower (250):
AAAS, ABCA7, AC011330.5, AC092881.1, AC096949.1, ADAM12, AGO2, AJUBA, AKR1A1, AL109923.1, AL513122.1, AMMECR1, AMOTL2, ANKHD1-EIF4EBP3, ANKRD13A, ANKRD17, ANKRD26, AP000350.10, AP003419.11, AP2M1, AP2S1, AP3B1, ARMC9, ARPC1A, ARRDC4,
ATP6V1A, B3GNT5, BCL9L, BIRC6, BLTP2, BP-21264C1.1, BRD8, BTAF1, BTBD8, BTG2, BX004987.1, C17orf58, C4B, C6orf62, CCDC186, CCDC9B, CCL2, CD163L1, CFB, CH17-478G19.2, CHML, CIRBP, CLDN1, CLIP3, CMYA5,
CNN2, CNOT11, CNOT6, COL1A1, COL27A1, COL5A2, CRIM1, CTSF, CTXN1, DCAF8, DDX5, DEPTOR, DKK1, DNAJB4, DNAJC5, DOCK3, DPM2, DPY19L3, DROSHA, DYNC1LI2, DYNC2I2, EDF1, EFCAB14, EHD1, EHD2,
ENTPD6, EOGT, ERV3-1, FAM177A1, FAM89B, FAT1, FKBP1A, FLG, FLNC, FRMD8, FUBP1, G0S2, G6PD, GCOM1, GFPT1, GIMAP5, GK5, GOLT1B, GPR173, GPR180, HACD2, HCN2, HERC2P3, HIPK3, HMGCS1,
HRNR, HSD17B12, HSPA4L, HSPB6, HSPG2, HUWE1, INPP5D, ISCA1P1, ITPKC, KLF10, KLHL28, KMT2D, LAMA5, LHFPL6, LMLN, LNPK, LRP1, LRRIQ1, LUZP1, LVRN, MACF1, MAMDC4, MAPK7, MBOAT7, MICB,
MLLT11, MOK, MPRIP, MRPL20, MT-CO3, MTFP1, MYCBP, MYCBP2, MYO5C, NAP1L2, NATD1, NBEA, NBR1, NCKIPSD, NR4A2, NT5DC2, NUTM2E, OR10J6P, ORMDL3, PANK3, PAPPA2, PBX2, PDK4, PEDS1-UBE2V1, PGAM1,
PHF6, PIK3C2A, PIK3IP1, PINLYP, PKM, PLCB3, PLCH2, PLXNB2, PPM1F, PRKACA, PSENEN, RASSF8, REV3L, RIOK3, RNF144B, RNF187, RP11-140L24.4, RP11-176H8.1, RP11-241F15.1, RP11-242D8.3, RP11-274B21.13, RP11-488L18.4, RP11-490H24.5, RP11-507K12.1, RP11-561B11.2,
RP11-686D22.3, RP11-686D22.7, RP11-887P2.3, RP5-1052I5.2, RRM2B, SAMD15, SAMD4A, SEC22B, SEC24A, SESN1, SETD1B, SETD7, SFT2D3, SHC1, SLC17A5, SLC23A3, SLC2A3P1, SLC35E1P1, SLC35F5, SLC4A7, SLC7A6, SMG1P4, SNAI1, SNX18P12, SNX18P25,
SNX18P3, SPAST, SPATA18, SPDYE2, SPRY4, SPTAN1, SRRM5, STIMATE-MUSTN1, STRADB, STX16, STXBP5, SUGT1P1, SYNE1, TAB2, TDG, TFPT, TGFBI, TGFBR2, THBS1, TIMM10B, TMEM70, TMX2-CTNND1, TRAM2, TRIM23, TSNAX-DISC1,
UBE2K, UBE4A, UBR4, UHMK1, ULK1, USP34, UVSSA, VPS13A, WDR36, WFDC3, WSB1, XPC, YY2, ZBED6, ZBTB41, ZC3H7B, ZDHHC21, ZMAT3, ZMIZ2, ZNF10, ZNF117, ZNF322, ZNF33A, ZNF587, ZXDC
